# pseudopelletierine-2766

Organism: Homo sapiens
Source: Harmonizome dataset CMAP Signatures of Differentially Expressed Genes for Small Molecules
Set type: small molecule perturbation
Association: gene-small molecule associations by differential expression of gene following small molecule perturbation
Measurement: gene expression by microarray

Increased expression (99):
- ADGRL1 (adhesion G protein-coupled receptor L1)
- ADORA1 (adenosine A1 receptor)
- ANP32A-IT1 (ANP32A intronic transcript 1)
- AP2A2 (adaptor related protein complex 2 subunit alpha 2)
- APBA2 (amyloid beta precursor protein binding family A member 2)
- APLP1 (amyloid beta precursor like protein 1)
- ARHGAP26 (Rho GTPase activating protein 26)
- ARHGAP33 (Rho GTPase activating protein 33)
- ARHGEF17 (Rho guanine nucleotide exchange factor 17)
- ATAT1 (alpha tubulin acetyltransferase 1)
- ATOSB (atos homolog B)
- ATP5F1D (ATP synthase F1 subunit delta)
- BAZ2A (bromodomain adjacent to zinc finger domain 2A)
- BBC3 (BCL2 binding component 3)
- BCL9 (BCL9 transcription coactivator)
- CAMK2G (calcium/calmodulin dependent protein kinase II gamma)
- CAMTA2 (calmodulin binding transcription activator 2)
- CD58 (CD58 molecule)
- CDK18 (cyclin dependent kinase 18)
- CELF3 (CUGBP Elav-like family member 3)
- CES3 (carboxylesterase 3)
- CHD4 (chromodomain helicase DNA binding protein 4)
- CHMP7 (charged multivesicular body protein 7)
- CIC (capicua transcriptional repressor)
- CLBA1 (clathrin binding box of aftiphilin containing 1)
- CMKLR2 (chemerin chemokine-like receptor 2)
- CRY2 (cryptochrome circadian regulator 2)
- DMPK (DM1 protein kinase)
- E2F1 (E2F transcription factor 1)
- EEIG1 (estrogen-induced osteoclastogenesis regulator 1)
- EIF2S2 (eukaryotic translation initiation factor 2 subunit beta)
- FADS2 (fatty acid desaturase 2)
- FBXW12 (F-box and WD repeat domain containing 12)
- FLJ22184
- GABBR1 (gamma-aminobutyric acid type B receptor subunit 1)
- GADD45GIP1 (GADD45G interacting protein 1)
- GMPR (guanosine monophosphate reductase)
- HIRA (histone cell cycle regulator)
- HLA-DMA (major histocompatibility complex, class II, DM alpha)
- HOMER3 (homer scaffold protein 3)
- INPP5J (inositol polyphosphate-5-phosphatase J)
- INTS1 (integrator complex subunit 1)
- IQCE (IQ motif containing E)
- KDM4B (lysine demethylase 4B)
- KHSRP (KH-type splicing regulatory protein)
- KIAA0319L (KIAA0319 like)
- KRT17 (keratin 17)
- KRT8 (keratin 8)
- LRFN4 (leucine rich repeat and fibronectin type III domain containing 4)
- LRRFIP1 (LRR binding FLII interacting protein 1)
- LTB4R (leukotriene B4 receptor)
- LTBP4 (latent transforming growth factor beta binding protein 4)
- MAST3 (microtubule associated serine/threonine kinase 3)
- MAZ (MYC associated zinc finger protein)
- MIR9-1HG (MIR9-1 host gene)
- MNX1 (motor neuron and pancreas homeobox 1)
- MPP3 (MAGUK p55 scaffold protein 3)
- MYL4 (myosin light chain 4)
- NCDN (neurochondrin)
- NR4A1 (nuclear receptor subfamily 4 group A member 1)
- PCDHGA8 (protocadherin gamma subfamily A, 8)
- PLLP (plasmolipin)
- POLR2A (RNA polymerase II subunit A)
- PPFIA3 (PPFI scaffold protein A3)
- PRDM16 (PR/SET domain 16)
- PRSS16 (serine protease 16)
- RAD54L2 (RAD54 like 2)
- REM1 (RRAD and GEM like GTPase 1)
- RERE (arginine-glutamic acid dipeptide repeats)
- RIPOR1 (RHO family interacting cell polarization regulator 1)
- RNF122 (ring finger protein 122)
- S100A8 (S100 calcium binding protein A8)
- SAMSN1 (SAM domain, SH3 domain and nuclear localization signals 1)
- SDC3 (syndecan 3)
- SFI1 (SFI1 centrin binding protein)
- SH2B1 (SH2B adaptor protein 1)
- SIN3B (SIN3 transcription regulator family member B)
- SIRT5 (sirtuin 5)
- SKIL (SKI like proto-oncogene)
- SLC12A6 (solute carrier family 12 member 6)
- SLC67A1-AS (SLC67A1 antisense RNA)
- SOCS7 (suppressor of cytokine signaling 7)
- SOX12 (SRY-box transcription factor 12)
- SPAST (spastin)
- SRRM2 (serine/arginine repetitive matrix 2)
- STARD3 (StAR related lipid transfer domain containing 3)
- TAF1C (TATA-box binding protein associated factor, RNA polymerase I subunit C)
- TBKBP1 (TBK1 binding protein 1)
- TBX19 (T-box transcription factor 19)
- TFF2 (trefoil factor 2)
- TIMM8A (translocase of inner mitochondrial membrane 8A)
- TM4SF1 (transmembrane 4 L six family member 1)
- UNKL (unk like zinc finger)
- UPK3B (uroplakin 3B)
- VDR (vitamin D receptor)
- VWA1 (von Willebrand factor A domain containing 1)
- WIPF1 (WAS/WASL interacting protein family member 1)
- YEATS2 (YEATS domain containing 2)
- ZNF74 (zinc finger protein 74)

Decreased expression (97):
- MPDU1 (mannose-P-dolichol utilization defect 1)
- ZNF124 (zinc finger protein 124)
- FNTB (farnesyltransferase, CAAX box, subunit beta)
- GDAP1 (ganglioside induced differentiation associated protein 1)
- BOLA1 (bolA family member 1)
- KPTN (kaptin, actin binding protein)
- CCT6B (chaperonin containing TCP1 subunit 6B)
- B3GNT2 (UDP-GlcNAc:betaGal beta-1,3-N-acetylglucosaminyltransferase 2)
- RNF126P1 (ring finger protein 126 pseudogene 1)
- NHEJ1 (non-homologous end joining factor 1)
- KANSL1L (KAT8 regulatory NSL complex subunit 1 like)
- PLCG2 (phospholipase C gamma 2)
- CPAP (centrosome assembly and centriole elongation protein)
- DNAL4 (dynein axonemal light chain 4)
- SAYSD1 (SAYSVFN motif domain containing 1)
- CHKB (choline kinase beta)
- TMEM230 (transmembrane protein 230)
- ACTL8 (actin like 8)
- KITLG (KIT ligand)
- TRIM25 (tripartite motif containing 25)
- MAPK12 (mitogen-activated protein kinase 12)
- TSPAN1 (tetraspanin 1)
- PSENEN (presenilin enhancer, gamma-secretase subunit)
- IPO8 (importin 8)
- ADPRM (ADP-ribose/CDP-alcohol diphosphatase, manganese dependent)
- ATG16L1 (autophagy related 16 like 1)
- IRF1 (interferon regulatory factor 1)
- KLHL12 (kelch like family member 12)
- MUL1 (mitochondrial E3 ubiquitin protein ligase 1)
- ATP6V1B2 (ATPase H+ transporting V1 subunit B2)
- RCOR3 (REST corepressor 3)
- DDA1 (DET1 and DDB1 associated 1)
- NR1D2 (nuclear receptor subfamily 1 group D member 2)
- ARRB1 (arrestin beta 1)
- IFNAR1 (interferon alpha and beta receptor subunit 1)
- PCDHB8 (protocadherin beta 8)
- TAF13 (TATA-box binding protein associated factor 13)
- MAP3K2 (mitogen-activated protein kinase kinase kinase 2)
- SENP2 (SUMO specific peptidase 2)
- POLR1F (RNA polymerase I subunit F)
- MDM4 (MDM4 regulator of p53)
- STK16 (serine/threonine kinase 16)
- BSG (basigin (Ok blood group))
- H1-0 (H1.0 linker histone)
- PEX26 (peroxisomal biogenesis factor 26)
- WDR25 (WD repeat domain 25)
- PALS1 (protein associated with LIN7 1, MAGUK p55 family member)
- ECI1 (enoyl-CoA delta isomerase 1)
- ACAD10 (acyl-CoA dehydrogenase family member 10)
- NPFFR1 (neuropeptide FF receptor 1)
- IL22 (interleukin 22)
- FGL1 (fibrinogen like 1)
- SLC25A40 (solute carrier family 25 member 40)
- ZNF211 (zinc finger protein 211)
- FKBP5 (FKBP prolyl isomerase 5)
- SPRYD7 (SPRY domain containing 7)
- TNFRSF12A (TNF receptor superfamily member 12A)
- GTF2I (general transcription factor IIi)
- RNF113A (ring finger protein 113A)
- CWF19L1 (CWF19 like cell cycle control factor 1)
- ODF2 (outer dense fiber of sperm tails 2)
- METTL16 (methyltransferase 16, RNA N6-adenosine)
- MCOLN3 (mucolipin TRP cation channel 3)
- PLPP2 (phospholipid phosphatase 2)
- ACYP2 (acylphosphatase 2)
- MXD3 (MAX dimerization protein 3)
- SCYL2 (SCY1 like pseudokinase 2)
- GLS2 (glutaminase 2)
- TSPYL2 (TSPY like 2)
- CLDND1 (claudin domain containing 1)
- TMSB15A (thymosin beta 15A)
- CYP26A1 (cytochrome P450 family 26 subfamily A member 1)
- FBXL6 (F-box and leucine rich repeat protein 6)
- ZNF227 (zinc finger protein 227)
- EIF2S3 (eukaryotic translation initiation factor 2 subunit gamma)
- PARD6B (par-6 family cell polarity regulator beta)
- GSTCD (glutathione S-transferase C-terminal domain containing)
- MCC (MCC regulator of Wnt signaling pathway)
- MTERF1 (mitochondrial transcription termination factor 1)
- INCENP (inner centromere protein)
- GNA13 (G protein subunit alpha 13)
- SMPDL3B (sphingomyelin phosphodiesterase acid like 3B)
- ZNF665 (zinc finger protein 665)
- MBTPS2 (membrane bound transcription factor peptidase, site 2)
- LSM14B (LSM family member 14B)
- VCPIP1 (valosin containing protein interacting protein 1)
- LYPD1 (LY6/PLAUR domain containing 1)
- ERCC4 (ERCC excision repair 4, endonuclease catalytic subunit)
- ABHD17B (abhydrolase domain containing 17B, depalmitoylase)
- EDC3 (enhancer of mRNA decapping 3)
- USP27X (ubiquitin specific peptidase 27 X-linked)
- ZNF480 (zinc finger protein 480)
- ONECUT2 (one cut homeobox 2)
- DHRS7B (dehydrogenase/reductase 7B)
- FICD (FIC domain protein adenylyltransferase)
- OSGEPL1 (O-sialoglycoprotein endopeptidase like 1)
- EXOC5 (exocyst complex component 5)
